GSE60691 0 V 3 GLUTAMINE MOUSE
Mus musculus, Enrichr library RummaGEO DrugPerturbations 2025

Study: GSE60691
Set type: genes differentially expressed after treatment with a drug or compound
Resource: https://rummageo.com/

Up-regulated or higher (460):
2900026A02Rik, Aagab, Abcd3, Abcd4, Acsl4, Acss3, Actr2, Actr3, Adamts20, Aff1, Aggf1, Agpat3, Ahcyl2, Aida, Ak4, Akain1, Akap13, Akap8, Alpk2, Ambra1, Ammecr1l, Ampd3, Angpt1, Ankrd27, Ankrd50,
Ap2b1, Ap3b1, Apeh, Aph1b, Appbp2, Arfip1, Arhgap12, Arhgap26, Arhgef17, Arid1a, Arl15, Armcx1, Ascc2, Asl, Atat1, Atg16l2, Atg2a, Atp11b, Atp1a1, Atxn2l, Bbx, Bcar3, Best3, Birc6, Blmh,
Bltp3a, Bmp2k, Braf, Brat1, Brd4, Brd7, Brpf3, Brwd3, Btbd9, C2cd3, C2cd5, Cabcoco1, Camsap2, Canx, Capn6, Cask, Cavin4, Cbfa2t2, Ccdc39, Ccdc97, Ccnl2, Ccnt1, Ccny, Cct4, Cct8,
Cd96, Cdc27, Cdc42bpa, Cdc42bpg, Cdc5l, Cdk13, Cep120, Cep164, Chd1, Chd4, Cic, Cirop, Clasp1, Clic4, Cmpk2, Coa5, Cog5, Copb1, Copb2, Coro7, Cpne3, Cpped1, Cpsf7, Crem, Cspp1,
Cstf2t, Ctnna1, Ctnnbl1, Ctr9, Cux1, Cyth2, Dclre1c, Ddo, Ddx11, Dennd5b, Dhx29, Dhx33, Dhx8, Dhx9, Dis3l2, Dnajb4, Dnajc18, Dnmt1, Dock5, Dock7, Dpp3, Dpp6, Dse, Dsn1, Dusp16,
Dvl3, Dync1h1, Dync1i2, Dysf, E2f2, Eftud2, Ehbp1, Eid2b, Eif2ak2, Ell2, Elp4, Eml2, Emsy, Erbin, Ercc4, Erlin2, Etnk1, Evi5, Exoc3, Exoc8, Fam120c, Fam168a, Fancc, Far1, Fbh1,
Fbxo30, Fbxw8, Fbxw9, Fer, Fip1l1, Fkbp15, Flii, Focad, Foxo3, Frk, Fry, Gab2, Gabpa, Gadd45a, Gcn1, Gigyf2, Gmeb1, Gmps, Gna13, Golm2, Gosr1, Gpbp1l1, Gpc4, Gprasp1, Gprasp2,
Gprasp3, Gramd1b, Grb10, Gtf3c1, Gtf3c2, Hmgcr, Hmgn5, Hnrnph2, Hnrnpu, Hoxa10, Hsbp1l1, Hsd17b13, Hsd17b4, Hsp90aa1, Hsp90ab1, Hsph1, Hus1b, Ifih1, Ift172, Iqsec1, Irgq, Kdm4a, Kdm5b, Kdm5c, Khsrp,
Kif11, Klhl2, Kmt5b, Kras, L3mbtl3, Lamc1, Lekr1, Lgmn, Limch1, Lmnb2, Lonp2, Loricrin, Lpgat1, Lpin3, Lrba, LTO1, Luc7l3, Lurap1, Luzp1, Mafk, Majin, Map1lc3b, Map1s, Map3k2, Map3k5,
Mapk8ip3, Mapre1, Max, Mbtps1, Megf8, Mier3, Mindy3, Mip, Mipol1, Mpdz, Mtmr12, Mxd4, Mybbp1a, Mycbp2, Myh7b, Myo1c, N4bp2, Nap1l3, Napb, Nav2, Nbdy, Nbea, Ncbp2, Ncbp3, Nckap1,
Ncoa5, Nek1, Neo1, Nf1, Nfya, Nlgn2, Nol6, Npbwr1, Nucleolin, Nup214, Nup98, Or6s1, Osbpl8, Pak2, Palld, Parp14, Pbk, Pbx1, Pcdh7, Pcnx3, Pdcd6ip, Peg10, Pgpep1l, Phc2, Phrf1,
Pi4kb, Pik3ca, Pik3r4, Pinlyp, Pip4k2c, Pkn1, Plb1, Plcg1, Plec, Plekhm2, Plod2, Plxna2, Pm20d2, Pnpla6, Polr2a, Polr3b, Ppard, Ppm1f, Ppp1r9a, Ppp2r5c, Prep, Primpol, Prkcz, Prmt2, Prr12,
Prrc2a, Tep1, Ptpn23, Ptprd, Rab11b, Rab3gap2, RABL2B, Rad50, Ranbp10, Ranbp17, Rangap1, Rap2a, Rbbp8, Rbm14, Rbm28, Rbm39, Rbm5, Rel, Relch, Rftn1, Rgs12, Ripor1, Rnd3, Rnf213, Rock1,
Rps27a, Rreb1, Rrm1, Rsrc2, Rusc2, Rxfp3, Sbf2, Scaf4, Scamp5, Sdc4, Sec22b, Selenop, Septin7, Sestd1, Setd1b, Setx, Sgpl1, Sik3, Skic2, Slc17a2, Slc2a2, Slc30a3, SLC35E2B, Slc38a7, Slc39a9,
Slc4a7, Slc6a4, Slf1, Slx9, Smad1, Smarca2, Smarcc2, Smc2, Smchd1, Smg7, Snapc3, Snd1, Snrnp200, Socs4, Sox12, Spc25, Spns1, Srebf2, Srsf10, Srsf11, Ssh2, St13, Stam2, Stat3, Stau1,
Stip1, Stk4, Stmn1, Stoml1, Stpg4, Supt16, Synj2, Syt11, Tacc1, Taf1, Taf15, Taf2, Tars1, Tbce, Tbcel, Tbk1, Tbl1xr1, Tcaf1, Tcp11l1, Tcp11l2, Tent5c, Tgfb3, Tlnrd1, Tmem114, Tmem140,
Tmem164, Tmem168, Tmem181a, Tmem184c, Tmx3, Tnks, Tomm34, Top2b, TP63, Tpcn2, Tpp2, Trafd1, Trim25, Trrap, Tsc2, Tshz1, Ttbk2, Ttf2, Ttr, Tubgcp4, Tut1, Tut7, Txlna, Uba1, Uba6,
Ubap2l, Ube2j1, Ube2o, Ube4b, Upf3b, Usp48, Vcam1, Virma, Vps16, Vwa7, Vwa8, Wdcp, Wdpcp, Wipi2, Wwc2, Wwtr1, Xrn2, Ylpm1, Ypel1, Ywhaz, Zbtb10, Zc3h13, Zc3h7a, Zc3hav1, Zcchc7,
Zfp207, Zfr2, Zfyve27, Zhx3, Zmat3, Znfx1, Zscan29, Zswim6, Zswim8, Zzef1
